Organism: Homo sapiens
Source: Harmonizome dataset LINCS L1000 CMAP Signatures of Differentially Expressed Genes for Small Molecules
Set type: small molecule perturbation
Association: gene-small molecule associations by differential expression of gene following small molecule perturbation
Measurement: gene expression by L1000 assay

Increased expression (94):
LGALS1 MAOA COL10A1 ABCC3 TM4SF1 RAPGEF2 IER3 TGFBR2 DAB2 MTR IGFBP3 NPC1 LEPR PLAU ANK3 SPINK2 TGM2 TFPI 1060P11.3 ABHD2 KCTD12 RHBDF1 THBS2 CXCL14 ICAM1
ADO ITGB5 KRT19 AXL PDCD4 VCL GOLGA8B SQSTM1 CEACAM5 KDM5D SPOCK1 DST S100A11 NPIPB3 MVP EGR1 KRT18 CTSB DUSP6 EFNA1 PHLDA1 TMC5 NR1D2 VCAN KLF6
DEGS1 LGALS8 CST4 ITGA6 PTPRE CCN1 SOX9 EIF5A TXNIP MAF MMP7 GOLGA8A FN1 MAFF SERPINE1 CCN2 BHLHE41 ALDH1A3 TPM1 EIF1AY ZYX DDX3Y TRIM8 INHBA TACSTD2
PHLDA2 INHBB FHL2 CST1 PDLIM5 LXN PLAT LIF MACF1 SLC20A1 EMP1 SFN BBX NAV2 LRRFIP1 TIMP3 SMAD3 CD9 SDC4

Decreased expression (66):
GCH1, CADM1, TSPAN7, GSTA1, SLPI, CCNA2, IGFBP2, CDH1, NHERF1, GINS2, OIP5, SERPINE2, GGH, LYZ, CENPU, PPP1R3C, ELP5, ELANE, LTF, DDIT4, EZH2, BIRC5, CYB5A, GINS1, HMOX1,
PXMP2, AK4, ADM, PFN2, IGFBP5, STC2, PBX1, SIAH2, SKP2, PSAT1, RRM2, CXCL10, TMEM47, DCK, HLA-DQA1, CAV1, POLE2, SMAD1, CCNB2, IPO13, TFRC, PRKCH, PHGDH, CLU, ADI1,
BCL11A, CXCL9, CDKN3, FGFR4, RHOH, CKB, EPHX1, MREG, CENPA, IDI1, C1S, UCHL1, FABP7, CDC6, UBE2C, S100A12

Set: BRD-K94012289_OSI-027_HEPG2_24_h_1.11_um
